Organism: Homo sapiens
Source: CM4AI KOLF21J CRISPRi Gene Perturbation Atlas, Harmonizome

Up-regulated genes (273):
A1CF, ABCA8, ABCG5, ADIRF, ADRA2B, ADTRP, AGT, AHNAK2, AIRE, ANO8, AP3D1, APLN, APOBEC3H, APOBEC4, APOH, ASB7, ASGR2, ATOH7, B4GALNT1, BBS5, BLNK, BMI1, BMP5, BMP8B, BRINP2,
BSX, C11orf91, C1orf141, CARD18, CBLL1, CCER2, CD68, CDC42BPB, CDH17, CEACAM20, CFAP45, CFAP47, CFAP65, CFAP74, CHMP2B, CHRNB3, CITED1, CLEC14A, CLEC18B, CLEC4A, CLEC9A, CMC1, CRHBP, CTCF, DAO,
DDX54, DGAT2L6, DQX1, DYNAP, EBNA1BP2, EGR3, EIF2S3B, EMILIN3, EMP1, ERMN, ESPNL, FAM135B, FAM161B, FAM209A, FAM81B, FBRSL1, FBXO39, FCMR, FCRLB, FIZ1, FNDC9, FRS3, FSCN2, GABRA1, GALR2,
GAS7, GATA3, GBX2, GIMAP4, GIMAP7, GJC2, GLT1D1, GNPAT, GOLGA8N, GOLGA8T, GPR55, GPR61, GPR75, GREM1, GREP1, GZMM, H2BC3, H3-5, HCLS1, HEATR6, HEPHL1, HGD, HLA-DPA1, HNF1B, HSCB,
HTR1E, IFNL4, IGFBP5, IL16, IL1R1, IL4I1, ILK, INSRR, INTS14, IRX1, KATNA1, KCNAB3, KCNK7, KCTD11, KIF12, KLHDC8A, LDLR, LECT2, LHX2, LINGO1, LMAN2L, LMO4, LMTK3, LOC124900192, LOC124906010,
LRRC61, LRRC7, LRRC72, LRRD1, LY6L, LY9, LYPD5, MAG, MAL2, MALT1, MCFD2, MEOX1, MFRP, MGAT4D, MINDY4B, MMP10, MMP3, MOB1B, MSANTD1, MYCL, MYL11, MYL12A, MYL6, NAP1L3, NAP1L4,
NBPF1, NDUFC1, NDUFV3, NECTIN4, NKAP, NLRC3, NOD2, NOP53, NPEPPS, NPIPB7, NTRK2, NUDT18, NUDT3, OR1B1, ORM1, ORM2, OXT, PCBP2, PCDHA13, PCDHA6, PCDHB9, PDCD1, PDE6C, PDYN, PGAM4,
PI16, PIP5K1B, PLEKHA8, PMIS2, PNLIPRP3, PPP2R3A, PPP6R1, PRAME, PRB3, PRDM7, PRDX6, PRELP, PRSS1, PRSS54, PSMA7, PSTPIP1, PTPRA, PTTG2, RALA, RAPSN, RBM18, RCL1, RGL4, RIBC1, RNF112,
RNF183, ROBO4, RPF2, RPL13A, RPS11, RPS2, RRAGB, RUNX2, S100A11, S100A2, SCIN, SCN3A, SELL, SEMA5A, SENP7, SERP2, SERPINB2, SETD5, SFRP5, SGCZ, SHISAL2A, SIRPA, SIX3, SLAMF1, SLC16A10,
SLC17A8, SLC22A14, SLC5A5, SLC6A13, SPATA31C2, SPATA31H1, SPRR2F, STARD6, SV2B, SYT15, SYT16, TARDBP, TAS2R19, TCEA3, TCF7, TDP2, THEM5, THEMIS, THPO, TIMP1, TLDC2, TLR6, TMED1, TMEM163, TMEM171,
TMEM254, TMIE, TMOD4, TNR, TOMM20L, TOMM40L, TOPBP1, TRPM1, TSNAXIP1, VAX2, VSIR, VTCN1, WDR64, ZBED6, ZDHHC4, ZNF157, ZNF17, ZNF273, ZNF326, ZNF396, ZNF593OS, ZNF750, ZPBP

Silenced gene: ZC3H15
